Organism: Homo sapiens
Source: Harmonizome dataset NIBR DRUG-seq U2OS MoA Box Gene Expression Profiles
Set type: drug perturbation
Association: gene-drug perturbation associations by differential expression of gene following drug perturbation
Measurement: gene expression by RNA-seq

Increased expression (323):
CDC20, MT2A, TGM2, TIMP1, HSPA8, PDLIM4, PFN1, MT1E, TM4SF1, COTL1, KRT18, UPP1, SMAGP, NNMT, VGF, KRT81, KRT17, FOSB, SLC3A2, TIMM13, INSL4, KRTAP2-3, CCNB1, IL11, HRNR,
RRP9, MRPS34, MAP2K3, SDC4, PIMREG, EFHD2, PLEC, SSR3, CTTN, NOP16, PHLDA2, CSRP1, PPIF, RHOF, ZYX, AVPI1, ATP6V0B, FOSL1, MRPL12, IMP4, SPNS1, IL1A, ADRM1, SLC7A5, NEDD4L,
AIMP2, RANGAP1, PIM3, TMBIM6, PLAUR, ARFGAP1, ITGA3, TOMM40, PPIB, PUF60, PPY, KIFC3, EPHA2, HMGA1, KRT34, EIF6, PHB2, ZNF598, RPS19BP1, CLIC1, ZNF593, E2F4, ETV4, IPO4, HSP90AB1,
SLC25A21, NUDC, LAMTOR1, C11orf86, IRAK1, MT1H, CANT1, FARSA, SLC52A2, NT5C, KCNN4, CD59, TAGLN, BEX2, PPM1F, EMILIN2, MRPS26, PSMB3, CCL3, PRMT1, LINC02762, HSD17B10, BCL2L1, POTEF, TLNRD1,
DMBT1, EVA1A, CTPS1, SLC20A1, KIF2C, GSTP1, NOC2L, EXOSC4, IFRD2, ATG101, CLMB, TRIB3, GAS2L1, LTBR, TMEM147, FJX1, USP36, PPP1R18, BIRC5, PLAU, ALG3, BYSL, ARPC4-TTLL3, PYCR1, KRT6A,
PES1, PFDN2, OCIAD2, CLPP, WDR1, RUVBL2, CEBPB, ZNFX1, UBE2S, C8orf33, PHC2, OSBP2, FOXD1, POLR2C, RSL1D1, CAPN15, BOP1, RAP1GAP2, IER2, HMCES, CSNK1E, DNMBP, RP9, SYDE1, PXDN,
IL24, WDR46, DUSP7, LAMA1, CENPB, SOWAHC, YRDC, ERCC1, ARF1, TXNL4A, CCDC137, MAPKAPK2, SYTL3, DVL1, MRPL36, DNLZ, NME1, DUSP2, CD44, UBTD1, ALKBH2, CALM3, PDCD11, RAB35, IMPDH2,
DCTPP1, ATF4, ENTR1, IMPDH1, TROAP, CORO7-PAM16, PPAN-P2RY11, EIF5AL1, RANBP1, GADD45GIP1, GPR3, SH2D5, TADA3, EBNA1BP2, CD63, RAD23A, PRELID1, WWC1, CXCL8, MT1X, AEN, CCNB2, WDR74, S100A2, MAPKAPK3,
TPST1, ARMC6, DHX37, RNF145, EIF3G, SH3BGRL3, ATP5F1B, NUP93, IFITM3, KISS1, PTTG1, C11orf24, RAB11FIP3, YWHAB, NECTIN2, GALE, TOMM5, TPM2, SLC25A37, AAR2, AUP1, CCDC85B, GRWD1, RAC2, RNF26,
BEGAIN, UBB, PLOD3, G0S2, SLC35F6, EXTL3, LAMB1, DCTD, EEF1AKMT4, ATAD3B, PLIN3, NCLN, KLF16, ELOF1, DDIT3, UCK2, SHC1, RPL18A, SLC1A5, AURKAIP1, QSOX1, TOX4, MCL1, TMX2, MRPL52,
GDF15, MOGAT1, RBM14-RBM4, IRGM, RASGRF1, ARC, DFFA, POLR1D, MYDGF, CCND1, TSSC4, TXNRD2, MLF2, EMC6, LY6E, MRPS2, MYEOV, CCT6A, TEAD4, CCDC51, SZRD1, SURF2, ANKRD13D, SPOUT1, ARPC5L,
LCLAT1, THBS1, NCDN, MFSD2B, ZC3H12A, SNRPB, CPTP, TMED3, FKBP2, ESM1, CIB1, TUBB2A, CCL3L1, MAFF, IVD, MRTO4, UBALD2, TNPO2, HPCAL1, ATP5F1D, PSMD2, SUN2, BAK1, TAGLN2, CORO1C,
FSCN1, SCO2, PTRH2, RPS15, PPP1R15A, SDHAF1, CCNI, ZMYND19, NLGN3, PIEZO1, CCT5, CDC42EP1, TACC3, KNSTRN, CSRNP1, PSRC1, ATG4B, CAVIN1, TMEM127, TOMM34, CCAR2, STOML2, SLC25A19

Decreased expression (285):
CPA4, HSPA1A, EDN2, DHRS2, MAGED1, ACKR3, SMIM29, TOP2A, PDLIM1, GADD45B, RRM2, JUND, ERG28, GABARAP, TRIR, TMSB4X, TPM1, PCLAF, PLCXD1, MAB21L4, UBE2C, CLPTM1L, ALOX5, ARL6IP1, C19orf81,
NREP, TUBB, TMEM37, AP1M2, BEX3, MUSK, TMSB15B, CALM2, SOX4, APOBEC3B, MCM6, MAGED4B, MCM7, SCD, QPRT, JPT1, RHOBTB1, SYT17, TMEM106C, WNT11, MCM3, ARL4C, CNPY4, TNS3, C1orf198,
MAP1B, RBM5, EEF1A1, WNT6, SSBP2, MELK, TMEM45A, ABLIM1, LMCD1, FOXS1, MCAM, RIMS3, CARHSP1, LOXL4, PER3, GINS2, CBX5, CDK1, SLC38A2, TPT1, PEX11B, CXCL14, RABIF, RPL5, CENPI,
CDC6, SMAD6, PDXK, VPS72, RHOBTB3, SH3D19, E2F1, PALLD, TYMS, MTHFD2, BNIP3L, CLU, HDAC5, NOTCH3, GTPBP3, PARD6G, VAMP1, DSN1, NDN, SPSB3, PRAG1, LRRN1, STMN1, VMP1, KPNA2,
MXD3, CENPM, DDB2, HBP1, CKS1B, KREMEN2, MN1, COL16A1, HNRNPDL, TGFB2, CCNL2, LPIN1, KANK2, CSDC2, COMMD6, HRCT1, RMI2, RAB10, ARL4D, RNF144A, TPGS2, SERPINB6, RNF187, RBFOX2, NXN,
KHK, ZNF503, BMP4, IDI1, NDUFS2, TMEM106B, BRK1, CRIP2, UBC, IDH1, TMPRSS4, RNF103-CHMP3, YWHAQ, ZFYVE26, ZNF16, OTULINL, MGME1, LAMA5, DUT, PABPC1L, CKB, GSN, NEURL1B, EID1, POLD3,
RNF115, NFKBIA, HSPA1B, FBXO5, TNNT2, RNF138, SMCO4, HDLBP, KMT2E, PITPNB, HOXD11, AKIP1, FADS2, APLP2, CDC42EP3, SALL2, DGCR8, PGM1, GSTM4, CYB5A, RIPOR2, CXXC5, P4HA2, RCCD1, TP53I11,
PCLO, SERF1A, PLCD1, UGP2, RPS3A, ANXA10, TGFBI, WDR76, PLAC8, IER5, STARD4, C1QTNF2, RPS27L, ADNP, FZD2, PGRMC2, PIANP, AKR7A2, KCNK1, MUC3B, CCNE1, SH3BP5, POLA2, RBM23, TUBA1C,
NAP1L1, SIVA1, AHNAK2, FXYD6-FXYD2, SCX, ZXDB, FAM111A, EIF2AK2, VPS11, PINK1, SSB, DNAJB2, MSMO1, ACO1, MINDY4, RNF6, TEF, FDFT1, ZCCHC24, TOP2B, ASIC1, GOPC, TSC22D1, OCLN, GXYLT2,
LRIG1, CNBD2, CLDN4, MMP24, GP6, UBE2J1, ZNF345, TNNI3, SEPTIN11, HMX2, NCAPD3, SYT12, ZNF608, HAPLN1, RASSF2, RPS4X, HYLS1, SPACA6, RPRD1B, CDIPT, MOV10, CDC25C, KLK6, F2R, EPOR,
CCNE2, KHDRBS1, RAB31, NIPSNAP2, KTN1, ENO2, THRA, ACYP1, NPPB, PARP2, HNRNPD, MCM5, EDIL3, VSIG10, FRYL, PRPF40A, ERBIN, SLC33A2, CHAF1B, OSBPL10, PXMP2, SAC3D1, BEST1, HSD17B4, FDXR,
ARHGEF40, SLC35E2B, FOLR2, IDH2, MTA3, ARID1A, CFH, ZIM3, SMG1, CCDC12

Gene set: AA-48-XT80_1uM
Dose=1uM, [3-Chloro-5-(1-propyl-1H-benzoimidazol-2-yl)-pyridin-2-yl]-(4-methoxy-phenyl)-amine (Novartis, 25099887)
Link: https://pubchem.ncbi.nlm.nih.gov/compound/25099887
